CPC017 HT29 6H-digitoxin-10.0
Homo sapiens, Enrichr library LINCS L1000 Chem Pert

Set type: genes differentially expressed after treatment with a drug or compound
Resource: https://clue.io/

Up-regulated or higher (135):
NABP1 CYP3A7 CACNG4 BCLAF1 EDEM3 CLDN7 MAOB FOXF1 HLF GLP2R ZNF148 FBL UTP14A ADCYAP1 BAHCC1 VWA7 NALF1 REEP5 ASIC2 EN1 CD44 C1QA GPR107 GATA3 DUSP5
HNF4G PIP4K2C AP2S1 BHMT MYOZ2 MPIG6B AKIRIN2-AS1 GRM5 AKR1A1 DPM2 BBX BCR EP400 PHKG2 C2orf72 DPYSL3 BNIP3 CEP72 ARHGEF3 ATP6V1E1 ATP2B1 EPS8L1 ATP1B2 FDFT1 SPAG7
DDX28 KLHL21 ATP11A SH3BP5 ARHGAP28 AK2 ELAVL1 SIRT3 CCL25 CALU ANGPTL2 AKR1B1 CACNG5 STUM HPRT1 CTBP1 NAXD NOTCH1 ATP6V1C1 PTPRF PGRMC1 CARMIL1 HCG4B BAP1 HDAC6
CA4 AURKA DKK3 FAM149B1 AMDHD2 PPIL2 UBQLN2 NOS3 CCDC22 COL1A1 CTRL CORO1B ALG12 CA12 PKP3 DGCR11 BLVRB ARHGAP33 CHD8 JPT2 FOXO1 IGFBP1 GZMA CEP76 ARHGEF2
ATP1A1 EPPK1 RAC2 HAGH POLE2 KIF2C CPS1-IT1 CLPX CPS1 CD6 H4C4 EBF2 FAM153A HOMER2 GATA4 DDIT4 APOE CFH HNRNPAB AASS SLC37A4 C1QB APOO RFC5 CCR9
MAP3K7 AIMP2 FGF20 ZC3H7B LAP3 REG1CP ECH1 EML4 IL4R GMCL1

Down-regulated or lower (77):
BTF3P11, CD81, CDC14B, SRC, ADAMTS6, SSTR3, SLC29A1, EIF1, LHX1, NPEPL1, PLSCR2, RPL18, CYP2E1, RERGL, TEAD3, CYP2A7P1, CRYZ, LINC00574, PLXNA1, HEG1, COPB2, HDGFL3, BLMH, CCDC25, NR4A3,
CCN1, SYNRG, PMS2P3, SKIC2, CASP3, NT5DC2, ID4, MELK, OR10J1, PCLAF, NRAS, IGHM, CRYBB1, RPA1, ILF2, DAXX, PKLR, ACOT7, AOX1, ETF1, KAZALD1, FHL1, TRPV6, HNRNPD, BMAL1,
LDLRAP1, PCM1, DKFZP434A062, GJB3, SPINK2, HMBS, KAZN, EML3, CEMP1, ANKRD27, RREB1, TRIB3, SIKE1, PAK6, DPH5, ADRB3, FAM120A, SHB, ITFG1, TRPM3, HUNK, FAM174B, NHLRC2, ANKRD2, RFPL2,
ICAM3, HSPH1
